Organism: Homo sapiens
Source: Enrichr library LINCS L1000 Chem Pert
Set type: genes differentially expressed after treatment with a drug or compound
Resource: https://clue.io/

Up-regulated or higher (58):
CP, PRSS23, RAP1GAP, MTUS1, SECISBP2L, TSPAN31, WLS, IER3, FOLR1, TPP1, BGN, SCD, YPEL5, FOXO4, ITFG1, BEX1, BPIFA1, LCN2, LGALS8, KLHL24, EGR1, ATP9A, NPIPB3, MVP, ACKR3,
RGS2, CTSA, AGR2, LDLR, NUPR1, GULP1, GPR137B, CD55, CCN2, SDC4, PDLIM5, BCL6, CEACAM5, PROM1, APOD, MUC5AC, CD9, TIMP1, CCN1, FN1, TSPAN13, SERPINA1, SYT1, MAFF, TFF3,
INHBA, GNB5, WDTC1, SAT1, TPBG, MN1, DUSP6, WFDC2

Down-regulated or lower (25):
APOBEC3B, BIRC5, BUB1, CCNA2, CDC20, CDK1, CXCL12, EIF1AX, FABP5, FABP7, HPRT1, IFRD2, JPT1, LAP3, LTF, MAL, NME1, ODC1, PAICS, PAK1IP1, PRPF4, RFC3, RPP38, SLC5A6, SRM

Gene list: LJP009 HT29 24H-GSK-2334470-10
